# LJP006 SKBR3 3H-QL-XII-47-0.12

Organism: Homo sapiens
Source: Enrichr library LINCS L1000 Chem Pert
Set type: genes differentially expressed after treatment with a drug or compound
Resource: https://clue.io/

Up-regulated or higher (34):
ACSL1 CCR7 CP CREB1 CYTH1 DEFB1 F2RL1 FOSB H1-0 HERC6 HP ID2 IFI44 IFI44L IFI6 IFITM1 IL7R ISG15 LOC100505650 LRRC17 MAFF MUC16 MX1 MYC NNMT
NRIP1 PRAME RHOB RIPK4 RRP12 SMAD3 TIAM1 TIPARP TNIP1

Down-regulated or lower (37):
AKR1B10 CBR3 CCND2 CDKN2C CLTB COL3A1 CPE CXCL12 CXCL9 DCN DKK1 FGL2 GATM GUSBP11 HPGD HSPA1A IGL IGLL3P ITM2A KRT17 MAMLD1 MGP NIBAN1 PCCB PEG10
POSTN PROS1 PTPRZ1 REEP1 SEL1L3 SERPINE2 SLC25A46 SRPX TECR TIMP3 TNFSF10 TUBB6
